Organism: Homo sapiens
Source: Harmonizome dataset NIBR DRUG-seq U2OS MoA Box Gene Expression Profiles
Set type: drug perturbation
Association: gene-drug perturbation associations by differential expression of gene following drug perturbation
Measurement: gene expression by RNA-seq

Increased expression (2):
VIM, FBXW5

Gene set: AB-00-HA50_0.1uM
Dose=0.1uM (Novartis)
